# Regulation of LDL uptake in the absence of LDLR in HuH-7, Mutation: LDLR (ETG3949) KO | lipoprotein-rich culture conditions

Organism: Homo sapiens
Source: BioGRID ORCS
Library: CRISPRn targeted library (Ginsburg, 2021) (CRISPRn, knockout, Cas9)
Format: Pool, phenotype screen
Genes scored: 1751
Analysis: MaGeCK
Hit criterion: Score.2 (FDR) < 0.05 OR Score.4 (FDR) < 0.05
Study: Emmer BT (2021), PMID 33513160

Genes with a significant negative score show reduced LDL uptake upon KO, genes with a significant positive score show increased LDL uptake upon KO

Hits (86):
- CHD7 (chromodomain helicase DNA binding protein 7): MAGeCK neg score 3.16e-22
- ATP11A (ATPase phospholipid transporting 11A): MAGeCK neg score 1.21e-21
- HAVCR1 (hepatitis A virus cellular receptor 1): MAGeCK neg score 6.6e-15
- KMT2D (lysine methyltransferase 2D): MAGeCK neg score 8.84e-15
- HNF4A (hepatocyte nuclear factor 4 alpha): MAGeCK neg score 2.58e-13
- STK11 (serine/threonine kinase 11): MAGeCK neg score 3.51e-13
- CCDC22 (CCC complex scaffolding subunit CCDC22): MAGeCK neg score 1.22e-12
- PIK3C3 (phosphatidylinositol 3-kinase catalytic subunit type 3): MAGeCK neg score 2.28e-12
- EMC6 (ER membrane protein complex subunit 6): MAGeCK neg score 3.88e-12
- GET4 (guided entry of tail-anchored proteins factor 4): MAGeCK neg score 4.49e-12
- KDM6A (lysine demethylase 6A): MAGeCK neg score 7.77e-12
- CDIPT (CDP-diacylglycerol--inositol 3-phosphatidyltransferase): MAGeCK neg score 1.13e-10
- CDC50A (cell division cycle 50 P4-ATPase accessory subunit A): MAGeCK neg score 1.54e-10
- STRAP (serine/threonine kinase receptor associated protein): MAGeCK neg score 2.42e-10
- EXOC8 (exocyst complex component 8): MAGeCK neg score 3.01e-10
- EXOC7 (exocyst complex component 7): MAGeCK neg score 4.56e-10
- MPDU1 (mannose-P-dolichol utilization defect 1): MAGeCK neg score 8.53e-10
- SCAP (SREBF chaperone): MAGeCK neg score 1.18e-09
- AXIN1 (axin 1): MAGeCK neg score 1.36e-09
- VPS35L (VPS35 endosomal protein sorting factor like): MAGeCK neg score 2.14e-09
- VPS29 (VPS29 retromer complex component): MAGeCK neg score 3.76e-09
- BRD2 (bromodomain containing 2): MAGeCK neg score 2.6e-08
- GREB1L (GREB1 like retinoic acid receptor coactivator): MAGeCK neg score 4.67e-08
- COMMD3 (COMM domain containing 3): MAGeCK neg score 9.96e-08
- FNDC3B (fibronectin type III domain containing 3B): MAGeCK neg score 2.43e-07
- CERS2 (ceramide synthase 2): MAGeCK neg score 4.16e-07
- GDI2 (GDP dissociation inhibitor 2): MAGeCK neg score 1.58e-06
- MBTPS2 (membrane bound transcription factor peptidase, site 2): MAGeCK neg score 1.61e-06
- CSNK1A1 (casein kinase 1 alpha 1): MAGeCK neg score 1.72e-06
- RAB10 (RAB10, member RAS oncogene family): MAGeCK neg score 1.78e-06
- STT3A (STT3 oligosaccharyltransferase complex catalytic subunit A): MAGeCK neg score 2.27e-06
- STX4 (syntaxin 4): MAGeCK neg score 3.22e-06
- PIAS1 (protein inhibitor of activated STAT 1): MAGeCK neg score 3.92e-06
- CEBPA (CCAAT enhancer binding protein alpha): MAGeCK neg score 4.05e-06
- GET1 (guided entry of tail-anchored proteins factor 1): MAGeCK neg score 4.17e-06
- SETD1A (SET domain containing 1A, histone lysine methyltransferase): MAGeCK neg score 4.17e-06
- GAGE12B (G antigen 12B): MAGeCK neg score 4.25e-06
- SREBF2 (sterol regulatory element binding transcription factor 2): MAGeCK neg score 5.64e-06
- UBE2G2 (ubiquitin conjugating enzyme E2 G2): MAGeCK neg score 7.77e-06
- SUMO2 (small ubiquitin like modifier 2): MAGeCK neg score 9.32e-06
- RANBP1 (RAN binding protein 1): MAGeCK neg score 1.05e-05
- SPNS1 (SPNS lysolipid transporter 1, lysophospholipid): MAGeCK neg score 1.6e-05
- TAF2 (TATA-box binding protein associated factor 2): MAGeCK neg score 2.46e-05
- OSTC (oligosaccharyltransferase complex non-catalytic subunit): MAGeCK neg score 2.57e-05
- VPS35 (VPS35 retromer complex component): MAGeCK neg score 2.97e-05
- COMMD2 (COMM domain containing 2): MAGeCK neg score 3.35e-05
- INTS12 (integrator complex subunit 12): MAGeCK neg score 4.09e-05
- GAGE1 (G antigen 1): MAGeCK neg score 5.54e-05
- DENND4A (DENN domain containing 4A): MAGeCK neg score 6.98e-05
- GIGYF2 (GRB10 interacting GYF protein 2): MAGeCK neg score 7.18e-05
- DCPS (decapping enzyme, scavenger): MAGeCK neg score 7.57e-05
- HYOU1 (hypoxia up-regulated 1): MAGeCK neg score 7.98e-05
- PTAR1 (protein prenyltransferase alpha subunit repeat containing 1): MAGeCK neg score 9.19e-05
- EXOC2 (exocyst complex component 2): MAGeCK neg score 0.000121
- MED26 (mediator complex subunit 26): MAGeCK neg score 0.000123
- MBTPS1 (membrane bound transcription factor peptidase, site 1): MAGeCK neg score 0.000123
- TAF8 (TATA-box binding protein associated factor 8): MAGeCK neg score 0.000126
- VMA22 (vacuolar ATPase assembly factor VMA22): MAGeCK neg score 0.000129
- TAF1 (TATA-box binding protein associated factor 1): MAGeCK neg score 0.000136
- EXOC3 (exocyst complex component 3): MAGeCK neg score 0.00019
- CCDC178 (coiled-coil domain containing 178): MAGeCK neg score 0.843
- CHP1 (calcineurin like EF-hand protein 1): MAGeCK neg score 0.909
- RIC1 (RIC1 partner of RAB6A GEF complex): MAGeCK neg score 0.914
- VHL (von Hippel-Lindau tumor suppressor): MAGeCK neg score 0.931
- GPBP1L1 (GC-rich promoter binding protein 1 like 1): MAGeCK neg score 0.975
- GPAT4 (glycerol-3-phosphate acyltransferase 4): MAGeCK neg score 0.983
- TGIF1 (TGFB induced factor homeobox 1): MAGeCK neg score 0.989
- RALGAPB (Ral GTPase activating protein non-catalytic subunit beta): MAGeCK neg score 0.996
- SGF29 (SAGA complex associated factor 29): MAGeCK neg score 0.997
- RALGAPA2 (Ral GTPase activating protein catalytic subunit alpha 2): MAGeCK neg score 0.997
- MED12 (mediator complex subunit 12): MAGeCK neg score 0.999
- INTS15 (integrator complex subunit 15): MAGeCK neg score 1
- NonTargeting_Human_0257: MAGeCK neg score 1
- MLLT1 (MLLT1 super elongation complex subunit): MAGeCK neg score 1
- PROX1 (prospero homeobox 1): MAGeCK neg score 1
- TFRC (transferrin receptor): MAGeCK neg score 1
- MAP1S (microtubule associated protein 1S): MAGeCK neg score 1
- EPHA2 (EPH receptor A2): MAGeCK neg score 1
- CARM1 (coactivator associated arginine methyltransferase 1): MAGeCK neg score 1
- PDCD10 (programmed cell death 10): MAGeCK neg score 1
- EGLN2 (egl-9 family hypoxia inducible factor 2): MAGeCK neg score 1
- IRF2BP2 (interferon regulatory factor 2 binding protein 2): MAGeCK neg score 1
- CERS6 (ceramide synthase 6): MAGeCK neg score 1
- SQLE (squalene epoxidase): MAGeCK neg score 1
- STK40 (serine/threonine kinase 40): MAGeCK neg score 1
- LSS (lanosterol synthase): MAGeCK neg score 1

Cells: HuH-7 (Hepatoma Cell Line)
Setup: Timecourse, 14 Days, Mutation: LDLR (ETG3949) KO | lipoprotein-rich culture conditions
Phenotype: protein/peptide accumulation
